Set: CPC001 HA1E 24H-hemado-10.0
Species: Homo sapiens
Database: Enrichr library LINCS L1000 Chem Pert
Set type: genes differentially expressed after treatment with a drug or compound
Resource: https://clue.io/

Up-regulated or higher (74):
- DMWD (DM1 locus, WD repeat containing)
- TXNRD1 (thioredoxin reductase 1)
- HSPG2 (heparan sulfate proteoglycan 2)
- GABBR2 (gamma-aminobutyric acid type B receptor subunit 2)
- FZR1 (fizzy and cell division cycle 20 related 1)
- CAST (calpastatin)
- MVB12B (multivesicular body subunit 12B)
- IMPG1 (interphotoreceptor matrix proteoglycan 1)
- GRM8 (glutamate metabotropic receptor 8)
- KCND3 (potassium voltage-gated channel subfamily D member 3)
- ENPP1 (ectonucleotide pyrophosphatase/phosphodiesterase 1)
- LGI2 (leucine rich repeat LGI family member 2)
- KBTBD11 (kelch repeat and BTB domain containing 11)
- BAZ2A (bromodomain adjacent to zinc finger domain 2A)
- FKBP1A (FKBP prolyl isomerase 1A)
- KCNK7 (potassium two pore domain channel subfamily K member 7)
- CYP39A1 (cytochrome P450 family 39 subfamily A member 1)
- RNF167 (ring finger protein 167)
- TAPBPL (TAP binding protein like)
- NRIP3 (nuclear receptor interacting protein 3)
- WASHC3 (WASH complex subunit 3)
- YME1L1 (YME1 like 1 ATPase)
- APOF (apolipoprotein F)
- EPHX2 (epoxide hydrolase 2)
- JAK3 (Janus kinase 3)
- HSPA13 (heat shock protein family A (Hsp70) member 13)
- MBNL1 (muscleblind like splicing regulator 1)
- ASPN (asporin)
- TADA3 (transcriptional adaptor 3)
- ALDH1L1 (aldehyde dehydrogenase 1 family member L1)
- ETF1 (eukaryotic translation termination factor 1)
- SFRP1 (secreted frizzled related protein 1)
- IER3 (immediate early response 3)
- LMX1B (LIM homeobox transcription factor 1 beta)
- ATP2A3 (ATPase sarcoplasmic/endoplasmic reticulum Ca2+ transporting 3)
- PTMA (prothymosin alpha)
- MLNR (motilin receptor)
- GFUS (GDP-L-fucose synthase)
- CDC14B (cell division cycle 14B)
- EXOSC4 (exosome component 4)
- PRR16 (proline rich 16)
- RBKS (ribokinase)
- NPRL3 (NPR3 like, GATOR1 complex subunit)
- RPL23AP7 (ribosomal protein L23a pseudogene 7)
- MAB21L1 (mab-21 like 1)
- APLNR (apelin receptor)
- CTNNAL1 (catenin alpha like 1)
- CDC42 (cell division cycle 42)
- LCN2 (lipocalin 2)
- IGHMBP2 (immunoglobulin mu DNA binding protein 2)
- CA6 (carbonic anhydrase 6)
- TCEAL4 (transcription elongation factor A like 4)
- DNMT1 (DNA methyltransferase 1)
- EIF3G (eukaryotic translation initiation factor 3 subunit G)
- LIMCH1 (LIM and calponin homology domains 1)
- ITSN1 (intersectin 1)
- PCBD1 (pterin-4 alpha-carbinolamine dehydratase 1)
- ABCA1 (ATP binding cassette subfamily A member 1)
- SNTB2 (syntrophin beta 2)
- ITGB6 (integrin subunit beta 6)
- ABAT (4-aminobutyrate aminotransferase)
- KATNA1 (katanin catalytic subunit A1)
- APLP1 (amyloid beta precursor like protein 1)
- LGR4 (leucine rich repeat containing G protein-coupled receptor 4)
- IL15 (interleukin 15)
- SNX11 (sorting nexin 11)
- ITGA2B (integrin subunit alpha 2b)
- ITGB1BP1 (integrin subunit beta 1 binding protein 1)
- RPL18 (ribosomal protein L18)
- CDK1 (cyclin dependent kinase 1)
- NRXN2 (neurexin 2)
- AHCYL2 (adenosylhomocysteinase like 2)
- CEP76 (centrosomal protein 76)
- ANGPT2 (angiopoietin 2)

Down-regulated or lower (46):
ABCG1 ADM AFF1 AKR1C1 ALMS1 ATP7A ATXN1 B4GALT7 BCLAF1 BEX4 CALM1 CCNF CDC5L CDK16 COL6A1 COL8A1 COPZ2 CTNND1 DHDDS DHRS2 DNAL4 DPYD DYRK1B EHMT1 EIF4EBP1
FDPS GID8 GNAT1 HADHA ITGA8 KDELR2 NALF2 NTRK2 OGDH PRB1 PTGS1 PTPRF PVRIG REX1BD TCF21 TMEM109 TRAPPC14 UBE2J1 ZBTB35 ZNF148 ZWINT
